Gene list: LJP005 SKBR3 3H-PD-0325901-1.11
Species: Homo sapiens
Database: Enrichr library LINCS L1000 Chem Pert
Set type: genes differentially expressed after treatment with a drug or compound
Resource: https://clue.io/

Up-regulated or higher (40):
- ABL1 (ABL proto-oncogene 1, non-receptor tyrosine kinase)
- AKR1B10 (aldo-keto reductase family 1 member B10)
- ALDH1A1 (aldehyde dehydrogenase 1 family member A1)
- ALDH1A2 (aldehyde dehydrogenase 1 family member A2)
- C3 (complement C3)
- CCL5 (C-C motif chemokine ligand 5)
- CCND2 (cyclin D2)
- CD3D (CD3 delta subunit of T-cell receptor complex)
- CDKN1C (cyclin dependent kinase inhibitor 1C)
- CTSC (cathepsin C)
- ENO2 (enolase 2)
- ERAP2 (endoplasmic reticulum aminopeptidase 2)
- FYB1 (FYN binding protein 1)
- GNLY (granulysin)
- GUSBP3 (GUSB pseudogene 3)
- GZMA (granzyme A)
- HADHA (hydroxyacyl-CoA dehydrogenase trifunctional multienzyme complex subunit alpha)
- IGF2BP3 (insulin like growth factor 2 mRNA binding protein 3)
- IL32 (interleukin 32)
- ITK (IL2 inducible T cell kinase)
- LOC100272216
- MDK (midkine)
- NFATC3 (nuclear factor of activated T cells 3)
- PIK3R1 (phosphoinositide-3-kinase regulatory subunit 1)
- PLTP (phospholipid transfer protein)
- PRF1 (perforin 1)
- PTGS1 (prostaglandin-endoperoxide synthase 1)
- RAI14 (retinoic acid induced 14)
- RGS2 (regulator of G protein signaling 2)
- RNASET2 (ribonuclease T2)
- RPL39L (ribosomal protein L39 like)
- SGK1 (serum/glucocorticoid regulated kinase 1)
- SLC11A2 (solute carrier family 11 member 2)
- SLC5A6 (solute carrier family 5 member 6)
- SMC1A (structural maintenance of chromosomes 1A)
- TFPI2 (tissue factor pathway inhibitor 2)
- TGFBI (transforming growth factor beta induced)
- TRBC1 (T cell receptor beta constant 1)
- VWA5A (von Willebrand factor A domain containing 5A)
- XIST (X inactive specific transcript)

Down-regulated or lower (33):
- ADRB2 (adrenoceptor beta 2)
- AMIGO2 (adhesion molecule with Ig like domain 2)
- ASPN (asporin)
- COL10A1 (collagen type X alpha 1 chain)
- CPE (carboxypeptidase E)
- DACT1 (dishevelled binding antagonist of beta catenin 1)
- DCN (decorin)
- DDX3Y (DEAD-box helicase 3 Y-linked)
- DPYSL3 (dihydropyrimidinase like 3)
- DUSP4 (dual specificity phosphatase 4)
- EGR1 (early growth response 1)
- EMP1 (epithelial membrane protein 1)
- EREG (epiregulin)
- GPRC5A (G protein-coupled receptor class C group 5 member A)
- GREM1 (gremlin 1, DAN family BMP antagonist)
- HAPLN1 (hyaluronan and proteoglycan link protein 1)
- HDAC9 (histone deacetylase 9)
- HES1 (hes family bHLH transcription factor 1)
- ITGBL1 (integrin subunit beta like 1)
- KDM5D (lysine demethylase 5D)
- KLF5 (KLF transcription factor 5)
- KRT23 (keratin 23)
- LPL (lipoprotein lipase)
- MGP (matrix Gla protein)
- MUC5B (mucin 5B, oligomeric mucus/gel-forming)
- NR2F1 (nuclear receptor subfamily 2 group F member 1)
- PDLIM3 (PDZ and LIM domain 3)
- PHLDA2 (pleckstrin homology like domain family A member 2)
- SOX9 (SRY-box transcription factor 9)
- SPRED2 (sprouty related EVH1 domain containing 2)
- SULF1 (sulfatase 1)
- TFAP2A (transcription factor AP-2 alpha)
- TM4SF1 (transmembrane 4 L six family member 1)
